Organism: Homo sapiens
Source: Harmonizome dataset Tahoe Therapeutics Tahoe 100M Perturbation Atlas
Set type: drug perturbation
Association: gene-drug perturbation associations by differential expression of gene following drug perturbation
Measurement: gene expression by RNA-seq

Increased expression (100):
SERPINA1, SERPINE1, C3, ERRFI1, RPL3, DSPP, HSP90AB1, FNDC3B, IGF2, SPTBN1, LDHA, TF, MYH9, ROBO1, VEGFA, A2M, APLP2, PEG3, DDIT4, SERPINA3, SOD2, EEF2, AKAP12, IGF2BP2, APOB,
PCBP2, SESTD1, MAP4K4, HNRNPA1, NKD1, TPM4, TRIO, ATP1A4, AFDN, KRT18, INSIG2, CP, EIF3A, FAT1, SEPTIN9, HNRNPA2B1, RALGAPA2, RPL4, DTNA, FXR1, TOP1, APP, HSP90AA1, ATP1B1, CSDE1,
WDFY2, EML4, ABAT, PLIN2, PTPRM, FBF1, ABCA1, EEF1A1, YTHDC1, PTTG1IP, PABPC1, TNFAIP3, RBM19, SET, GIGYF2, NCOR2, GPAM, RPL13A, HSPA1B, HSPD1, AHR, ZFAND3, RAB6A, PDIA6, PLEC,
SLC6A14, DDX17, DNAJB1, LRRC1, ARHGEF12, ADAM9, AHSG, CHMP4B, TNS1, BIRC6, PPP6R3, HDGF, HNRNPH3, TM4SF1, PPP1R15A, DIDO1, ARHGAP26, SORL1, IGFBP3, P4HA1, XPO1, HNRNPU, NPM1, GMDS, TCP1

Decreased expression (100):
MT2A PLCB1 TIMP1 GAPDH RPLP1 ITGA2 IGFBP1 TPT1 DHRS2 FTL RPS24 RPS19 GBE1 RPLP2 RPL26 RPL34 RPL32 RPL35A RPL37A LOC112694756 PLOD2 SCD TMSB10 TNFSF14 RPL23
RPS21 GPC6 RPS12 MARCKS KIF21A RPS6 RPLP0 CCL20 RPS3 RPL31 FOXP1 RPL11 RPL38 ZMYND8 PDGFB VCL RPS23 RPS29 EPAS1 JMJD1C RPS10 ID1 RPS8 CHST15 RPS16
ZBTB20 RPS27A SVIL MT1X RPS13 GPC3 CPEB4 LCN2 RPL7A EIF4G3 RPL5 RPL12 RACK1 IER3 NDRG1 IMMP2L HMGA1 RPL9 ANXA5 ARL6IP1 RPS15 RPS14 ANKRD1 PNRC1 RAD51B
RPL10A RPS5 SLC16A3 RPL17-C18orf32 MALRD1 HINT1 ATP5F1E APOC1 RPL19 RPL28 YWHAB S100A9 RPL35 ITGA1 SUPT3H RHOB EGR1 RPL30 SOX4 KLF6 RPL7 PNISR HPCAL1 TAS2R14 ATF4

Gene set: Arbutin_HepG2/C3A
Arbutin perturbation in HepG2/C3A cell line (Tahoe Therapeutics)
